Nortriptyline-70 uM in DMSO-Rat-Primary rat hepatocytes-1d
Rattus norvegicus, Enrichr library DrugMatrix

Set type: genes differentially expressed in rat or human cells and tissues after a compound
Resource: https://ntp.niehs.nih.gov/drugmatrix/

Up-regulated or higher (267):
Pip4p1, Txndc12, Wdr12, Anapc11, Gdf15, Nme1, Npm1, Ppp1r15a, Tmbim6, Dnase2b, Rps20, Ctsl, Gstp1, Rpl29, Ufsp2, Wars1, Cisd1, Pgap6, Dynll2, Asns, Pmvk, Eef1g, Cd63, Manba, Psmd4,
Hbp1, Stmn1, Mrps18b, Gc, Casp4, Pdcd2, Akt2, Yae1, Cox17, Ccdc47, Srm, Atg101, Slc7a5, Rad23b, Slc3a2, Secisbp2l, Dgat2, Rpl10a, Fads3, Stk10, Zfp142, LOC103690178, Tmem256, Stx4, Comt,
Oser1, Rpl32, Serp1, Ap1ar, LOC100912041, Pum3, Dnajb9, Nop53, Gars1, Dpm2, Glmp, Armc10, Tars1, Ldha, Ybx1, Ccdc22, Mgmt, Ccdc86, Ddx21, Osbp, Mknk1, Cth, Skap2, Npc2, Cyp51,
Hspa5, Slc6a9, Gtpbp2, Lamp2, Nudc, Acox1, Pelo, Eif4e2, Fkbp11, Rps5, Psmd6, Cd14, Plin3, Ndrg1, Adprs, Alb, Atp6v1c1, Lrrc42, Dot1l, Sat2, Tmem38b, Eef2, Pno1, Cdv3l1, Atp5mc1,
Comtd1, Eif3g, Sc5d, Trnt1, Lcn2, Tprg1l, Stbd1, Psat1, Tollip, Gadd45a, Ntmt1, Bri3, Polr2g, Sypl1, Vac14, Pmm2, Nme6, Chchd4, Mrto4, Gspt1, RGD1565157, Optn, Timm8a1, Fbxo6, Rsad2,
Arl8b, Mrpl9, Commd6, Ube2g2, Idi1, Sars1, Ifrd1, Spns1, Msmo1, Jtb, Vegfb, Ube2b, Rpl23, Dpp7, Klf6, Rps10, Atp6v1a, Lamtor3, Llph-ps1, Dohh, Ccng1, Polr2i, Adh1c, G0s2, Atp6v1f,
Rnf10, Ttc1, Hspa8, Churc1, Casp7, Cc2d1b, Prelid1, Iars1, Mapk6, Fasn, Rps17, Stk38, Dennd5a, Tsc22d2, Wbp2, Ubl4a, Gdi2, Eif2s1, Pfdn2, Rpl6, Abcf1, Yars1, Sf3b2, Map2k1, Ssx2ip,
Btf3, Tmem254, Herpud1, Plpp5, Pgrmc2, Dnajc3, Sumo3, Ap2m1, Eif2s2, Ran, Mthfd2, Acsl4, Lmbrd1, Psph, C1qbp, Rab6a, Etf1, Hspb8, Slc17a5, Zfand2b, Eif4ebp1, Cmss1, Cuta, Chac1, Ipo4,
Rbpms2, Atp6ap2, Bckdhb, Slc38a2, Rnh1, Pdrg1, Fads1, Ltap1, Cnppd1, Trappc2l, Fam98a, Wdfy1, Atf3, Amfr, Ube2f, Apoa5, Acy1, Hadhb, Grn, Acly, Nupr1, Cebpd, Eef1b2, Zwint, Mvd,
Hbs1l, Atp6v0b, Gpnmb, Eef1e1, Vdac2, Lars1, Sec11a, Klf4, Exosc5, Mrpl53, Rps3a, Rpsa, Grhpr, Anpep, Ppa1, Rnasek, Pitpnb, Bsg, Sod2, Utp3, Kcna2, Tcp1, Fkbp1a, Lamtor1, P2ry2,
Rpl12, Zfp598, Pacc1, Nsa2, Cnn3, Lgals3, Erlin1, Nop58, Uap1l1, Cstb, Tmem11, Hnrnpf, Nme2, Nifk, Tecpr1, Tmem147, Manf

Down-regulated or lower (333):
Abcb6 Acaa2 Acad8 Acadl Acadm Acadvl Acta1 Acta2 Actl6a Adm Adora3 Adtrp Auh Agrn Akr1a1 Akr7a3 Akt1 Alad Aldh3a2 Anapc5 Ang Ankrd13c Anp32a Apcs Apoa1
Apoa2 Apoc1 Apoe Arf4 Arhgap8 Arl6ip5 Atp5f1a Atp5f1d Atp5mc3 Atp5mf Atp5pb Avpr1a Baat Babam2 Bach1 Bcap31 Bmp1 Bnip3l Bzw1 C10h5orf15 C13h1orf115 C1qa C1qb C1qc Ca3
Calm2 Calm3 Cav1 Cavin3 Ccl2 Ccl6 Ccn2 Cd74 Cdc42 Cdh1 Cfl1 Cib1 Cidea Cideb Cldn3 Clu Cnp Col18a1 Copb2 Copz1 Cox7b Cpb2 Cr1l Cryab Csrp1
Cxcl1 Cxcl11 Cxcl16 Cxcl9 Cxxc5 Cyb5a Cyp1a2 Cyp26b1 Cyp2c22 Cyp2c6 Cyp2e1 Cyp3a18 Cyp3a23-3a1 Cyp4f6 Decr1 Depp1 Dhrs1 Dio3 Dnpep Dpp4 Dram2 Dstn Dync1i2 Dynll1 Ebpl
Echdc2 Eci3 Egln1 Egln3 Ei24 Eif5b-ps1 Emc10 Emc3 Enpep Ephx1 Ethe1 F5 Fabp1 Fabp7 Fam162a Fam3a Fat1 Fcgrt Flna Gamt Gbe1 Gclc Gclm Gda Gldc
Glod5 Glul Grpel1 Gsta2 Gstm1 Gsta3 Gstt3 Hadh Hao2 Havcr1 Higd2a Hmga2 Hmgn3 Hmox1 Hnrnpm Hp Hprt1 HSD3B Id3 Iftap Ilk Irf1 Irf7 Isyna1 Itih3 Itm2c
Khk Pnp Lamp1 Lcat Ldhal1 LOC100125365 LOC100910973 LOC120101643 LOC685548 Lsr Lurap1l Mal2 Maob Map2k5 Mdh2 Mfge8 Mgat1 Mgst1 Micos10 Mif Mpc1 Mpnd Mpp1 Mrpl18 Mrps12
Mtarc2 Mtmr11 Mxd4 Myh9 Nap1l4 Naxe Ndufa5 Nedd4 Nedd8 Nfe2l2 Ninj1 Nipsnap3a Nit1 Nlgn2 Nme3 Nqo1 Orm1 Osgin1 Ostf1 P4ha2 Pabir1 Pah Palm2akap2 Park7 Pbld1
Pdcd6ip Pdia3 Pdk1 Pdlim1 Pdlim5 Pecr Pgam1 Pgk1 Pgrmc1 Pigr Pkdcc Pkp2 Plaat3 Plat Plbd2 Pnrc1 Pon1 Popdc2 Ppfibp1 Prdx1 Prdx2 Prdx4 Proc Psma1 Psma2
Psma4 Psma5 Psmb10 Psmb3 Psmb4 Psmb7 Psmb9 Psmc2 Psmd2 Psmd5 Psme1 Psme2 Psme4 Ptcd3 Ptgr1 Ptpn21 Pts Pttg1ip Pyroxd2 Rab5if Rack1 Rarres2 Rbbp7 Rbis Rbp1
Reln RGD1561181 RGD1564906 Rhoc Rida Rnase4 Rnf128 Rnls Rpl10 Rpl39 Rps19 Rras RT1-Da S100a16 Sdhb Selenbp1 Selenof Selenop Selenow Serpina10 Serpina3c Serpina3n Serpinb9 Sh3bgr Slc16a3
Slc22a18 Slc25a3 Slc39a4 Slc40a1 Slc4a4 Snw1 Snx3 Sod1 Sparc Spp2 Sptbn1 Sqor Srd5a1 Stap2 Stard7 Stmp1 Sult1a1 Sult1e1 Swi5 Tacr1 Tagln Tagln2 Tes Tgm2 Tm4sf4
Tmed10 Tmem14c Tmem176a Tmem205 Tmem223 Tpt1 Trak2 Tram1 Tsen34 Tspan3 Tspan31 Tst Tuba1b Tubb4b Tubb5 Txn1 Tyrobp Ube2l6 Ubl3 Ugdh UGT1A6 Ugt2b15 Uqcrc2 Uqcrh Urah
Urod Usp14 Vegfa Vmp1 Vps9d1 Vtn Zfp36l1
